Gene set: Lgr5 Tspan8 Expressing Gland GSE73111 1
Species: Mus musculus
Database: Enrichr library RNAseq Automatic GEO Signatures Mouse
Study: GSE73111
Set type: genes differentially expressed between conditions of a GEO RNA-seq study

Up-regulated or higher (248):
Sfrp5, Lmcd1, Tjp3, Dpyd, Gask1a, Kcnq1, Brinp1, Cxcl9, Hsd11b1, Ptpn18, Col6a3, Cited4, Ehf, Dpp4, Cp, C1qtnf5, Rgs16, Amigo2, Adgrd1, Ankrd33b, Cgn, Cpe, Steap3, Iigp1, Lrg1,
Plag1, Abcc9, Foxc1, Aqp5, Vill, Gabra3, Tnfaip2, Lyn, Unc13b, Col1a2, Nnmt, Tmem45a, Naalad2, Mbp, Efemp1, Cracdl, Bglap3, Cldn7, Chrdl1, Osr2, Timp4, Myo5c, Wfdc18, Csn3, Kcnt2,
Spns2, Nectin4, Pi16, Fgl2, Ccl11, Pdgfra, Col1a1, Cystm1, Notch1, Ntn1, Pdzk1ip1, Ldb2, Elf5, Sod3, Itih5, Slc5a7, Marveld2, Lbp, Fhl5, H2-M9, Sidt1, Pcolce2, Dlx5, Klf2, Wfdc1,
Basp1, Foxa1, Lox, Enpp5, Fabp4, Ccdc80, Tnfaip6, Crip1, Smpd3, Olfml2b, Cldn3, Gria4, Mfsd6l, Aqp1, Trp53inp1, Scara5, Emilin2, Bmp4, Sbsn, Uchl1, Scg3, Trpm6, Mpped2, Islr, Col27a1,
Itga11, Tmem86a, Arhgef38, Rerg, Kcnn4, Col3a1, Cped1, Lama2, Mmp3, Aldh1a3, Cldn4, Cadm3, Abi3bp, Kit, Dnm1, Fli1, Gm12250, Aspn, Apod, Sorbs2, Erg, Rhov, Smoc2, Cilp, Vtn,
Ogn, Tspan8, Sort1, Serping1, AI607873, Kcnd2, Selp, Lpl, Pth1r, Slc5a1, Cytip, Grb10, Enpp3, Hrh1, Gabrp, Fmo1, Vstm4, Il33, Sgce, Clu, Gbp6, Ca12, Klk8, Nxf7, Ifi204,
Loxl1, Lsp1, Tnxb, Dkkl1, Piezo2, Nova1, Col5a3, Clic6, Arhgap9, Sytl2, Ugt8a, Atp2a3, Esyt3, Coro2a, Inhbb, Acss1, Sulf2, Slc11a1, Muc20, Htra3, Nid2, Sfrp4, Qpct, Il6, Pcdh9,
Btn1a1, Enpp4, Cxcl10, C4b, Gna14, Csgalnact1, Fap, Spns3, Pla1a, Srpx2, Thbs4, AW551984, Elapor1, Snorc, Mlph, Ebf2, Nrxn1, Adamtsl2, Cd82, Adam33, Mboat1, Dpep1, Loxl2, Pde9a, Rrad,
Masp1, Lum, Clec3b, Fut9, Itgbl1, Fhl1, Angpt1, Cfh, Mybpc1, Ebf1, Bmp6, Fam124a, Pdgfrl, Muc15, Dpt, Liph, Cdo1, Ifi211, Igf1, Cst3, Plac8, Epha3, Unc5cl, C1qtnf1, Gpx3,
Pkp2, Slc28a3, Ifit3, Ly6a, Prn, Cd14, Tmem132c, Tmem100, Abca9, Ffar4, Hmcn2, Fndc1, Mal2, Mal, Pparg, Ltf, Sack1a, Zeb2, Plac9, GM42742, Rnasel, Rasef, Rnf125

Down-regulated or lower (250):
Fblim1 Lrrcc1 Psd2 Anxa3 Dtna Fgfbp1 Dpysl3 Pls3 Spon2 Kcnmb1 Actg2 Fscn1 Csrp1 Dlx3 Cacna2d1 Speg Nexn Macc1 Apol10b Krt28 Parp8 Cdca7 Gpc4 Tns4 Eogt
Tmem200a Vgll3 Alpl Acp3 Kdm2b Kat2b Colgalt2 Epha4 2610042L04Rik Sh3bgrl Pcbd1 Atp2c2 Mb21d2 Rtn1 Dzip1 Fbn2 Kif26b Hacd1 Sync Ppp1r12b Map6 Mapt Jph2 Etl4 Pdlim3
Lep Heg1 Acadl Gm21149 Tacc2 Slc16a7 Faxc Myom2 Fbxl22 Tnfrsf11a Rec114 Sdk1 Egfem1 Popdc2 Tcf7 Aldh4a1 Pbx3 Dchs2 St8sia6 Otulinl Optc Tes Nt5e C030048H21Rik Piwil2
Mylk Agl 4933415A04Rik Gjb6 RP24-152F23.1 D7Ertd443e Fyco1 Ryr3 Acad11 Sh3d19 Eya1 Arhgap1 Sorbs1 Crlf1 Gm21596 Tex15 Tfdp2 Ccnd2 Tbc1d2 Gsdme Popdc1 Ggt1 Palld Slmap Tpd52
Slc2a4 Myh11 Akap5 Syde2 Nkd1 Irag1 Col6a4 Pus7 Tpm2 Micall2 Lhfpl1 Ercc5 Capzb Pcdhb13 Gm3488 Mef2c Aass Zfp365 Prkcq Bex3 Kctd3 Gm11627 Smc6 Gm6061 Etfdh
Rtn4r Cdc7 Kif6 Pde4a Cyp3a13 Spire1 Ripor2 Nf2 Dhrs9 Niban1 Csmd1 Coro6 Aif1l Crybg3 Gli3 Gpa33 Adnp Ccn5 Rbm38 Prkg2 Prune2 Acta2 Cacna1c Kcnip3 Pdgfb
Tfap2b Ephb1 Lrch2 Msrb3 Msrb1 Nipal4 9430025C20Rik Speer4e2 Gm5526 AC244694.1 Cotl1 Ankef1 Dsg1a Tpm1 Adrb2 Arhgap10 Cald1 Slc27a6 Rsu1 Emc1 Sp140 Tgfb1i1 Fkbp9 Sct Map3k20
Rbfox3 Hpcal4 Arnt2 Myl9 Afap1 Asb2 Ccdc141 Wscd2 Bdh1 Asb14 Fhl2 Atxn7l1 Acad12 Rragd Gm8116 Hadha Ccdc187 Synm Cbs Malt1 Mpdz Arhgef4 Sftpc Scn5a Lbh
Gm11847 Dgki Uck2 Slc25a42 Prss16 Parva Perp Pla2r1 Hspd1-ps3 Gm9758 Speer4e1 Ilk Uts2b Arhgef9 Plekhh2 Tagln Prkar2b Tnc Syt12 Wdr1 Stox1 Tbc1d1 Ptpre Traf5 Ttc7b
Flna Cnn1 Rab11fip5 Piwil4 Actn1 Cyrib Raver2 Gm17019 Mllt3 Mical2 Arhgap5 Fam178b Adam12 Ttc39c Cyld Pnck Igfbp2 Aifm2 Nufip1 Gpr161 Serpina3h Reep4 Pcp4 Gm20695 Pamr1
